Organism: Homo sapiens
Source: Harmonizome dataset Tahoe Therapeutics Tahoe 100M Perturbation Atlas
Set type: drug perturbation
Association: gene-drug perturbation associations by differential expression of gene following drug perturbation
Measurement: gene expression by RNA-seq

Increased expression (100):
GAPDH, ITPR2, RPS12, RPS6, NFAT5, RPS3, MT2A, EEF2, RPS8, TNS3, RPL26, RPL23, IGF2BP2, SVIL, ITGA2, RPS19, LMO7, RPL12, RPL32, EIF1, RPLP2, SEMA3A, RPS23, RPL36, TGFBR2,
RPS4X, PTPN14, RPL7, RPLP1, RPL18, TEAD1, RPS17, PCLO, RPS2, RPL37, ANKRD28, RPL37A, TOP2A, MAN1A1, SYT1, BMP5, RFX3, MBNL2, TBC1D8, SERINC5, RPL11, COBL, RPS13, RACK1, CEMIP2,
NIPBL, FOXP1, CTNND1, PABPC1, RPS29, EMP1, NEBL, WNK1, KLF6, RPL28, SIK3, DCBLD2, ANKRD1, RPS11, ASAP1, EXPH5, DST, ETNK1, RPL5, SOX9, ATXN1, DSPP, ARHGAP42, MYCBP2, KLF12,
GCLC, TJP1, DIAPH3, MAGI3, MPG, RPS27, ROBO1, ZEB1, USP9X, ARGLU1, ARL15, RPL21, WWOX, LOC102724023, RPL8, RPL31, JMJD1C, MACC1, TXNIP, UTRN, DUSP6, PDE8A, EFNB2, RPL17-C18orf32, SON

Decreased expression (100):
PTMA, CDH13, KRT18, NKD1, CCND1, SLC5A3, ROBO2, SDK1, HSPA5, NAV2, HSP90B1, VCL, AKAP12, SLC2A3, ANO1, TPM4, KRT8, CANX, MRPS6, ITGB4, PTPRN2, SLC2A1, INTS6, ADGRL2, SCD,
HNRNPU, AGAP1, LDHA, BACE2, PPFIBP1, SKAP1, MAML2, RAD51B, TMSB4X, FLNB, NPAS2, VOPP1, ZMYND8, HDAC4, NUFIP2, FTH1, IGFBP3, IGF1R, PKM, ACTN1, CDK6, PHLDA1, MYOF, TRMT11, ZKSCAN1,
HNRNPA2B1, ATP1A4, TFRC, AHNAK, NTSR1, GTF2IRD1, SLC1A5, MACF1, ANLN, ERO1A, CUX1, GNB1, MGAT5, TNIK, MYH9, SLC16A3, OSBPL3, HMGB1, HSPH1, ERRFI1, GNPDA1, PLEC, APCDD1, ANXA3, DDX5,
RBP1, IGF2, ABLIM1, SQSTM1, CDKAL1, CHST11, TBC1D4, SDC4, TIMP2, GMDS, GOLGA4, PDIA3, YBX1, P4HB, CHD4, TAS2R14, SRPK2, SRRM2, CBX5, DDX17, PROX1, LRPPRC, ATP1B3, TBC1D22A, S100A4

Gene list: 9-ING-41_SW480
9-ING-41 perturbation in SW480 cell line (Tahoe Therapeutics)
